Organism: Homo sapiens
Source: Enrichr library HDSigDB Human 2021
Set type: gene signatures collected for Huntington's disease research
Resource: https://www.hdinhd.org/

Genes (25):
ACOT1, ACOT2, ADA, CACNA2D4, CHDH, CNKSR3, COL9A2, COL9A3, DCT, GALNT10, HAS2, IL17B, KIF19, LAD1, LCTL, LGALS2, MATN1, POLR2A, PROB1, RAG1, RNF43, SMOC1, SRPX, TMC3, ZNF488

Set: Up-regulated Genes In Brain Stem From The 75 Wk MJD84.2 Mice GSE107958
Study: GSE107958
